# CDC20

Organism: Homo sapiens
Source: Harmonizome dataset CM4AI KOLF21J CRISPRi Gene Perturbation Atlas
Set type: gene perturbation
Association: gene-gene perturbation associations by differential expression of gene A following perturbation of gene B
Measurement: gene expression by RNA-seq

cell division cycle 20. CDC20 appears to act as a regulatory protein interacting with several other proteins at multiple points in the cell cycle. It is required for two microtubule-dependent processes, nuclear movement prior to anaphase and chromosome separation. [provided by RefSeq, Jul 2008] (NCBI Entrez Gene Database, 991)

Increased expression (378):
SIX5, MORF4L2, EFCAB7, LYG2, PLEKHD1, DUSP10, SGMS2, DMWD, DMPK, ZNF41, RNF182, CTC1, AMPD2, PLCE1, KIF9, CRY2, KCNQ1, UNC5CL, DEPTOR, THAP7, TSSK3, SLC27A2, PITPNM2, ACSM6, LCP1,
IL15RA, PLCXD2, EID2B, KITLG, REC8, SPDYE18, AASS, FPGT, RSAD1, ARHGAP25, AVPI1, ATAT1, AQP11, SLC17A9, PPT2, CRIP1, UCMA, BRICD5, SLC38A5, NR4A1, IRAG1, STRA6, CCDC73, TMEM185B, MTCP1,
SHB, SLC27A1, ST6GALNAC5, GPR137B, CLN5, NALF2, ZNF763, ZNF782, DDX55, LPAR4, APIP, KBTBD8, WDR45, DEAF1, ASS1, EIF4EBP2, SEMA3A, CHD1L, EPHA2, PRH1, MAN2C1, KLF15, ROGDI, DNAJC5G, RAPGEFL1,
STOML1, NECAB2, KHNYN, MMS22L, SEMA6B, OGDHL, COQ6, BNIPL, JAG2, HSD3B7, PLEKHM3, SACK1G, TOR4A, TRMT61A, GNAL, XDH, TRIM45, ZBTB48, TEF, LYVE1, TCL1B, FAM156A, ZNF45, TFR2, EFNA1,
SFXN3, TGFB3, GPLD1, ARHGEF10, ASMT, IRS4, CCDC142, EBAG9, RNPS1, TBC1D8B, PCDHB5, RAB19, PPFIA2, RLN1, MOGAT1, HES4, SH3RF2, IPCEF1, PER1, MYBPC2, MYD88, FSCN3, TRPV1, CD96, SLC38A12,
TMOD4, USP2, ST6GALNAC4, DLEU7, PUS10, MGAT4A, SCN4B, TCERG1L, BCAN, FMO4, SLC2A4, ACSL6, EMILIN2, C6orf47, TSPAN2, MAGIX, ADORA2A, NFIX, SPART, TEX53, KIF1C-AS1, DRC3, SAMTOR, LOC124902694, H3C10,
TMEM272, CCDC192, UBE2L5, GALNT17, TAMALIN, STUM, CRYZL2P-SEC16B, GRAMD2A, SEPTIN5, DNAAF4, ODAD1, HTR3A, UNC80, HCN4, UQCC3, CD79B, MFSD2B, COL1A1, INO80B, LCAT, IRF4, IRF7, APC2, C1orf87, SLC61A1,
MLLT6, PXDNL, E2F2, SPDYE2, AHNAK, PARS2, TLR2, SLC41A2, LTF, ZNF688, HCFC2, ASIC2, TMEM117, LGSN, STARD6, SAMD11, SAMD10, HIVEP3, C5, BAK1, CDS1, MYT1, PRR15, TIFA, TMPRSS11A,
WDR72, CYP2C18, TSLP, DPRX, GCOM1, METRN, NRK, F11, MCAT, ZNF624, GOLGA6C, SCX, HPX, NPFFR1, SIGIRR, AFAP1L1, BCL2L2, HTR1E, EFCAB5, PIK3IP1, PRNP, RORC, OMG, P2RX7, JMJD4,
CCDC88B, ECE1, FBXO32, CABP7, ACOXL, CCDC159, PWWP2B, ALPK1, FIGNL2, MUS81, ZC3H18, ZNF707, CREG2, CRHR1, AP2B1, HSD11B1, CTRB1, DPH1, SLA, RTN1, HLA-F, GPR146, SERPINB2, ADCY10, AHRR,
AOC2, GPRC6A, RSPH9, LAMB2, PCSK4, TAP2, PSMB7, NCR1, ZIM3, NFATC1, FADD, PLLP, FBXO42, TMEM132D, AARD, ABCB9, CFAP69, TG, RASL11B, SMIM10, AGER, PDCD1LG2, RNF208, NUMBL, IFFO2,
INPP1, CCDC178, NDC1, HLA-DRB1, DSPP, ZNF487, MAFB, GALT, CD36, TCF7, SESN2, SSPN, NRG4, CCR10, ZNF774, GALNT4, ZNF396, ZNF391, GGN, ZNF408, GRM2, FEM1A, CALY, MMP26, CHD5,
DPYSL4, ATP1A4, SPX, ADAM33, IKZF3, IKZF4, ETV7, SURF2, FAM110D, ITIH2, DSCAM, GPA33, NPB, CNTN2, ZC2HC1A, PPP1R12B, HUNK, CHRM1, SULT1C4, CIB1, C17orf100, KCNH4, USP30, SPTLC3, DISP2,
NOS3, ADM2, ZBED5, SLITRK3, PAQR6, GSAP, RAPGEF4, PPP1R37, METTL24, AGBL2, ZXDB, IFI16, PSORS1C2, NUTM2G, TTL, LIMK1, SSX2IP, PDCL, TM7SF2, BNIP3L, SLC11A2, PHKB, UBAP2L, MKNK2, SRPK1,
MFSD1, MARVELD1, PRPS1, DXO, MAP1LC3A, ZNF878, TUBE1, CDHR4, SHANK3, NRL, NUP62CL, SLC67A1, GNB3, ZNF619, MCOLN2, HTRA1, USP19, UFSP2, SPON1, SPATA21, ALDH16A1, CSRP1, MAP3K21, CCDC50, SLC66A1,
ZNF668, DELE1, MAGED2

Decreased expression (233):
ERAL1 APPBP2 RAB9A SRSF12 OGFOD1 RCN2 ALKBH2 THOC3 LOXL3 DCAF7 CCDC171 CCNQ SCP2 SLC25A38 DDX31 DUSP5 HLTF TOR1AIP1 TRAPPC2 GTF3C5 EFHC1 TTYH1 GSS METTL25 LAMB1
AP2A2 FAM76A ZNF638 PKP2 CEP290 TADA2A IQCK MRPL30 AREL1 EXPH5 ZNF516 ST3GAL6 ZBTB40 COQ8A SH2D4A CHGB WFS1 KCNB2 REPS2 SCGB2B2 OSBPL6 PITPNM3 CCDC146 HEXIM2 FABP6
ZNF345 B3GNT5 NMB TSHZ2 EFNA3 FBXL17 TCEAL5 PLXNA2 LGI2 ZBTB39 SCAF1 SLC2A13 GUCY2C ZNF559 ETNK1 RPS6KA2 RLN2 ZBTB34 INTS1 OCEL1 EHD2 CIMAP3 PRR14 ZNF256 CFAP46
DMXL2 SPRTN UBXN6 ACP6 PPM1F PPM1N SELENOO EDARADD ANO1 SPA17 LSG1 PNPLA4 PPP2CA SOCS6 TMCO6 RAB11FIP2 GGCX CRTC3 FNBP4 SLC26A7 HEATR4 CELF5 MNT DIS3L ZNF852
PIGQ BBS1 COX6B2 PEX5 LCMT2 COX7A2 U2AF2 FRMD3 ZNF91 CAVIN3 TNFSF9 PCYT1A FNDC4 EFHC2 HDAC6 AAMDC LAPTM4B MRPS18C PHF21A ZNF627 POLR3F ACOX1 PYCARD UNC93B1 SLC24A3
ANKRD39 FZD8 ACSM3 KCNC3 NBPF8 DOC2A CLPX LHFPL3 SPATA7 CDH13 IRGQ TRABD2B LHX4 HMBS SIPA1 SMU1 TSPAN17 SLC35F6 ZCCHC24 PDE11A UBA3 MORN4 RBM27 SNX33 KRI1
KCNN1 ZNF502 ABHD12B ZNF337 ZNF598 TRAPPC4 LRP6 DPEP3 HLA-E KANSL3 IGDCC4 FAM114A2 CENPU PDE10A PGM3 KCTD2 NMRK1 KLHL22 HELZ2 KAT2A WHAMM PITRM1 DGKD STAP2 ZBBX
STARD9 CCDC28B PTBP3 TPK1 SMOX FGF11 MGAT2 KIF26A AFTPH FRA10AC1 INTS6 RIT1 CA11 FER YPEL3 ASAP2 CCT3 MRPL23 RNF4 PAFAH1B2 CA12 ZDHHC23 KDM1B ACTMAP HAUS8
KCNQ3 ORAI1 AGO1 TNRC6B SLC25A5 SUPT5H CDK18 CNP SDC1 SYT9 ZNF79 SHROOM4 TTC38 ADAT2 CYB5R1 ZNF133 OGFRL1 PTER HEXIM1 PDE3A RABL2B CPQ HAVCR2 SPTY2D1 ANKRD18A
NFX1 ZBTB33 FAAH2 LACC1 ITFG1 ERI1 KIAA1958 POLR1C
